# AZD-8055_BT-474

Organism: Homo sapiens
Source: Harmonizome dataset Tahoe Therapeutics Tahoe 100M Perturbation Atlas
Set type: drug perturbation
Association: gene-drug perturbation associations by differential expression of gene following drug perturbation
Measurement: gene expression by RNA-seq

AZD-8055 perturbation in BT-474 cell line (Tahoe Therapeutics)

Increased expression (100):
- VMP1 (vacuole membrane protein 1)
- LPP (LIM domain containing preferred translocation partner in lipoma)
- STAT1 (signal transducer and activator of transcription 1)
- ITGA2 (integrin subunit alpha 2)
- FBXL20 (F-box and leucine rich repeat protein 20)
- NCOA3 (nuclear receptor coactivator 3)
- MT2A (metallothionein 2A)
- ITCH (itchy E3 ubiquitin protein ligase)
- RAB22A (RAB22A, member RAS oncogene family)
- FNDC3A (fibronectin type III domain containing 3A)
- SERPINA3 (serpin family A member 3)
- LIMCH1 (LIM and calponin homology domains 1)
- NDRG1 (N-myc downstream regulated 1)
- INPP4B (inositol polyphosphate-4-phosphatase type II B)
- HSPA8 (heat shock protein family A (Hsp70) member 8)
- GBE1 (1,4-alpha-glucan branching enzyme 1)
- SP100 (SP100 nuclear body protein)
- ADARB1 (adenosine deaminase RNA specific B1)
- MSI2 (musashi RNA binding protein 2)
- PDLIM5 (PDZ and LIM domain 5)
- ATXN1 (ataxin 1)
- NRIP1 (nuclear receptor interacting protein 1)
- YAP1 (Yes1 associated transcriptional regulator)
- CLTC (clathrin heavy chain)
- SLC22A23 (solute carrier family 22 member 23)
- ABCC3 (ATP binding cassette subfamily C member 3)
- MAP7 (microtubule associated protein 7)
- CEMIP (cell migration inducing hyaluronidase 1)
- ARIH1 (ariadne RBR E3 ubiquitin protein ligase 1)
- UNC13B (unc-13 homolog B)
- MCTP1 (multiple C2 and transmembrane domain containing 1)
- RGS6 (regulator of G protein signaling 6)
- ANKRD12 (ankyrin repeat domain 12)
- TNIK (TRAF2 and NCK interacting kinase)
- ZSWIM6 (zinc finger SWIM-type containing 6)
- SRCIN1 (SRC kinase signaling inhibitor 1)
- SMYD3 (SET and MYND domain containing 3)
- PPP6R3 (protein phosphatase 6 regulatory subunit 3)
- ZBTB20 (zinc finger and BTB domain containing 20)
- VEGFA (vascular endothelial growth factor A)
- SMG1 (SMG1 nonsense mediated mRNA decay associated PI3K related kinase)
- LHFPL2 (LHFPL tetraspan subfamily member 2)
- SBF2 (SET binding factor 2)
- RABGEF1 (RAB guanine nucleotide exchange factor 1)
- HIVEP2 (HIVEP zinc finger 2)
- RICTOR (RPTOR independent companion of MTOR complex 2)
- EXT1 (exostosin glycosyltransferase 1)
- RPS6KA3 (ribosomal protein S6 kinase A3)
- PARP14 (poly(ADP-ribose) polymerase family member 14)
- PATJ (PATJ crumbs cell polarity complex component)
- GRB10 (growth factor receptor bound protein 10)
- SMAD3 (SMAD family member 3)
- THSD4 (thrombospondin type 1 domain containing 4)
- ASCC3 (activating signal cointegrator 1 complex subunit 3)
- CBFA2T2 (CBFA2/RUNX1 partner transcriptional co-repressor 2)
- SOS2 (SOS Ras/Rho guanine nucleotide exchange factor 2)
- FHIP1A (FHF complex subunit HOOK interacting protein 1A)
- MACF1 (microtubule actin crosslinking factor 1)
- LUC7L3 (LUC7 like 3 pre-mRNA splicing factor)
- AFF1 (ALF transcription elongation factor 1)
- EIF2AK2 (eukaryotic translation initiation factor 2 alpha kinase 2)
- SLC4A7 (solute carrier family 4 member 7)
- YWHAZ (tyrosine 3-monooxygenase/tryptophan 5-monooxygenase activation protein zeta)
- ZHX2 (zinc fingers and homeoboxes 2)
- PLSCR2 (phospholipid scramblase 2)
- UBE2E2 (ubiquitin conjugating enzyme E2 E2)
- HNRNPC (heterogeneous nuclear ribonucleoprotein C)
- PLSCR1 (phospholipid scramblase 1)
- FNIP1 (folliculin interacting protein 1)
- VPS13B (vacuolar protein sorting 13 homolog B)
- HUWE1 (HECT, UBA and WWE domain containing E3 ubiquitin protein ligase 1)
- ADAR (adenosine deaminase RNA specific)
- EXPH5 (exophilin 5)
- RPS6KB1 (ribosomal protein S6 kinase B1)
- ATP2B1 (ATPase plasma membrane Ca2+ transporting 1)
- KTN1 (kinectin 1)
- RASA2 (RAS p21 protein activator 2)
- INSR (insulin receptor)
- INTS6 (integrator complex subunit 6)
- APP (amyloid beta precursor protein)
- SGMS1 (sphingomyelin synthase 1)
- RC3H1 (ring finger and CCCH-type domains 1)
- AGAP1 (ArfGAP with GTPase domain, ankyrin repeat and PH domain 1)
- CTNNA1 (catenin alpha 1)
- BBX (BBX high mobility group box domain containing)
- ASAP1 (ArfGAP with SH3 domain, ankyrin repeat and PH domain 1)
- HSP90AB1 (heat shock protein 90 alpha family class B member 1)
- FBXO32 (F-box protein 32)
- SYTL2 (synaptotagmin like 2)
- LARGE1 (LARGE xylosyl- and glucuronyltransferase 1)
- MCU (mitochondrial calcium uniporter)
- SPTAN1 (spectrin alpha, non-erythrocytic 1)
- EGFR (epidermal growth factor receptor)
- N4BP2L2 (NEDD4 binding protein 2 like 2)
- ITGA3 (integrin subunit alpha 3)
- FAM219A (family with sequence similarity 219 member A)
- CDK13 (cyclin dependent kinase 13)
- KDM2A (lysine demethylase 2A)
- NEBL (nebulette)
- MYO1D (myosin ID)

Decreased expression (100):
- ZMYND8 (zinc finger MYND-type containing 8)
- ACACA (acetyl-CoA carboxylase alpha)
- SCD (stearoyl-CoA desaturase)
- ASPH (aspartate beta-hydroxylase)
- YWHAB (tyrosine 3-monooxygenase/tryptophan 5-monooxygenase activation protein beta)
- PTMA (prothymosin alpha)
- LASP1 (LIM and SH3 protein 1)
- CCND1 (cyclin D1)
- RARRES1 (retinoic acid receptor responder 1)
- HMGCS1 (3-hydroxy-3-methylglutaryl-CoA synthase 1)
- TRPS1 (transcriptional repressor GATA binding 1)
- PBX1 (PBX homeobox 1)
- BCAS1 (brain enriched myelin associated protein 1)
- RPL23 (ribosomal protein L23)
- CALM1 (calmodulin 1)
- TENM2 (teneurin transmembrane protein 2)
- ACSS2 (acyl-CoA synthetase short chain family member 2)
- ZFP36L1 (ZFP36 like 1 zinc finger CCCH-type)
- HSPA5 (heat shock protein family A (Hsp70) member 5)
- ERBB2 (erb-b2 receptor tyrosine kinase 2)
- PABPC1 (poly(A) binding protein cytoplasmic 1)
- ATP1B1 (ATPase Na+/K+ transporting subunit beta 1)
- KIAA1217 (KIAA1217)
- FADS2 (fatty acid desaturase 2)
- YPEL2 (yippee like 2)
- TMEM123 (transmembrane protein 123)
- AHNAK (AHNAK nucleoprotein)
- DUSP4 (dual specificity phosphatase 4)
- NUCKS1 (nuclear casein kinase and cyclin dependent kinase substrate 1)
- RNF19A (ring finger protein 19A, RBR E3 ubiquitin protein ligase)
- CATSPERB (catsper channel auxiliary subunit beta)
- ENAH (ENAH actin regulator)
- ACTN4 (actinin alpha 4)
- FDPS (farnesyl diphosphate synthase)
- ANXA2 (annexin A2)
- NCOA6 (nuclear receptor coactivator 6)
- ZNF652 (zinc finger protein 652)
- SERPINB3 (serpin family B member 3)
- PGK1 (phosphoglycerate kinase 1)
- PTPRF (protein tyrosine phosphatase receptor type F)
- PAWR (pro-apoptotic WT1 regulator)
- FASN (fatty acid synthase)
- IER3 (immediate early response 3)
- ATP8B1 (ATPase phospholipid transporting 8B1)
- MARCKS (myristoylated alanine rich protein kinase C substrate)
- FTH1 (ferritin heavy chain 1)
- IGFBP5 (insulin like growth factor binding protein 5)
- TMC5 (transmembrane channel like 5)
- TMSB4X (thymosin beta 4 X-linked)
- TMSB10 (thymosin beta 10)
- LMAN1 (lectin, mannose binding 1)
- HIF1A (hypoxia inducible factor 1 subunit alpha)
- CYP1B1 (cytochrome P450 family 1 subfamily B member 1)
- PIK3R3 (phosphoinositide-3-kinase regulatory subunit 3)
- NCOA7 (nuclear receptor coactivator 7)
- ZNF217 (zinc finger protein 217)
- TTC6 (tetratricopeptide repeat domain 6)
- SERPINB4 (serpin family B member 4)
- HNRNPH1 (heterogeneous nuclear ribonucleoprotein H1)
- SLC38A1 (solute carrier family 38 member 1)
- ANK3 (ankyrin 3)
- PPDPF (pancreatic progenitor cell differentiation and proliferation factor)
- EHMT1 (euchromatic histone lysine methyltransferase 1)
- GDPD1 (glycerophosphodiester phosphodiesterase domain containing 1)
- SHROOM3 (shroom family member 3)
- VIM (vimentin)
- KRT18 (keratin 18)
- GNAS (GNAS complex locus)
- DSTN (destrin, actin depolymerizing factor)
- ALDH3B2 (aldehyde dehydrogenase 3 family member B2)
- SEMA3C (semaphorin 3C)
- NFIA (nuclear factor I A)
- NAMPT (nicotinamide phosphoribosyltransferase)
- AUTS2 (activator of transcription and developmental regulator AUTS2)
- MYL12B (myosin light chain 12B)
- KLF6 (KLF transcription factor 6)
- ACSL3 (acyl-CoA synthetase long chain family member 3)
- ARHGEF38 (Rho guanine nucleotide exchange factor 38)
- TPM1 (tropomyosin 1)
- CDH15 (cadherin 15)
- MGLL (monoglyceride lipase)
- DLG1 (discs large MAGUK scaffold protein 1)
- HDLBP (high density lipoprotein binding protein)
- PLCB4 (phospholipase C beta 4)
- EIF2AK1 (eukaryotic translation initiation factor 2 alpha kinase 1)
- MLLT6 (MLLT6, PHD finger containing)
- HNRNPU (heterogeneous nuclear ribonucleoprotein U)
- MSMO1 (methylsterol monooxygenase 1)
- ERGIC1 (endoplasmic reticulum-golgi intermediate compartment 1)
- TP53INP2 (tumor protein p53 inducible nuclear protein 2)
- SOX4 (SRY-box transcription factor 4)
- RPS3 (ribosomal protein S3)
- MDK (midkine)
- MACROD2 (mono-ADP ribosylhydrolase 2)
- TC2N (tandem C2 domains, nuclear)
- CCNI (cyclin I)
- IDI1 (isopentenyl-diphosphate delta isomerase 1)
- RRBP1 (ribosome binding protein 1)
- ANKRD30A (ankyrin repeat domain 30A)
- ST6GAL1 (ST6 beta-galactoside alpha-2,6-sialyltransferase 1)
